Organism: Homo sapiens
Source: Harmonizome dataset Tahoe Therapeutics Tahoe 100M Perturbation Atlas
Set type: drug perturbation
Association: gene-drug perturbation associations by differential expression of gene following drug perturbation
Measurement: gene expression by RNA-seq

Increased expression (100):
- EPS8 (EGFR pathway substrate 8, signaling adaptor)
- MDM2 (MDM2 proto-oncogene)
- SLCO1B3 (solute carrier organic anion transporter family member 1B3)
- GOLGA4 (golgin A4)
- PABPC1 (poly(A) binding protein cytoplasmic 1)
- GARS1 (glycyl-tRNA synthetase 1)
- EEF2 (eukaryotic translation elongation factor 2)
- TXNRD1 (thioredoxin reductase 1)
- PRELID2 (PRELI domain containing 2)
- FAT1 (FAT atypical cadherin 1)
- DSCAM (DS cell adhesion molecule)
- TOP2A (DNA topoisomerase II alpha)
- PTEN (phosphatase and tensin homolog)
- CENPF (centromere protein F)
- UACA (uveal autoantigen with coiled-coil domains and ankyrin repeats)
- ITGA6 (integrin subunit alpha 6)
- ASNS (asparagine synthetase (glutamine-hydrolyzing))
- HNRNPA1 (heterogeneous nuclear ribonucleoprotein A1)
- NPM1 (nucleophosmin 1)
- CALB1 (calbindin 1)
- AKAP9 (A-kinase anchoring protein 9)
- PPFIBP1 (PPFIB scaffold protein 1)
- YBX3 (Y-box binding protein 3)
- CDK19 (cyclin dependent kinase 19)
- GDF15 (growth differentiation factor 15)
- AREG (amphiregulin)
- RBPJ (recombination signal binding protein for immunoglobulin kappa J region)
- PCBP2 (poly(rC) binding protein 2)
- RFX3 (regulatory factor X3)
- PTPRG (protein tyrosine phosphatase receptor type G)
- GFPT1 (glutamine--fructose-6-phosphate transaminase 1)
- TRIM2 (tripartite motif containing 2)
- GPRC5A (G protein-coupled receptor class C group 5 member A)
- SMC4 (structural maintenance of chromosomes 4)
- MKI67 (marker of proliferation Ki-67)
- SLC7A11 (solute carrier family 7 member 11)
- MYOF (myoferlin)
- PNISR (PNN interacting serine and arginine rich protein)
- PKP2 (plakophilin 2)
- KMT2C (lysine methyltransferase 2C)
- RBM39 (RNA binding motif protein 39)
- RNF145 (ring finger protein 145)
- SHROOM3 (shroom family member 3)
- DDIT4 (DNA damage inducible transcript 4)
- RPS2 (ribosomal protein S2)
- PLAC8 (placenta associated 8)
- PAG1 (phosphoprotein membrane anchor with glycosphingolipid microdomains 1)
- RTN4 (reticulon 4)
- SPRED2 (sprouty related EVH1 domain containing 2)
- RPL3 (ribosomal protein L3)
- MON2 (MON2 regulator of endosome-to-Golgi trafficking)
- TBL1XR1 (TBL1X/Y related 1)
- MED13L (mediator complex subunit 13L)
- UBA6 (ubiquitin like modifier activating enzyme 6)
- MLLT3 (MLLT3 super elongation complex subunit)
- PRAG1 (PEAK1 related, kinase-activating pseudokinase 1)
- TNFRSF10B (TNF receptor superfamily member 10b)
- MGAT5 (alpha-1,6-mannosylglycoprotein 6-beta-N-acetylglucosaminyltransferase)
- NKTR (natural killer cell triggering receptor)
- OGA (O-GlcNAcase)
- KTN1 (kinectin 1)
- AUTS2 (activator of transcription and developmental regulator AUTS2)
- EIF4B (eukaryotic translation initiation factor 4B)
- MYO6 (myosin VI)
- SUCO (SUN domain containing ossification factor)
- P4HA1 (prolyl 4-hydroxylase subunit alpha 1)
- PPARG (peroxisome proliferator activated receptor gamma)
- EIF1 (eukaryotic translation initiation factor 1)
- TAF1D (TATA-box binding protein associated factor, RNA polymerase I subunit D)
- PHLPP1 (PH domain and leucine rich repeat protein phosphatase 1)
- KIF5B (kinesin family member 5B)
- TRIM31 (tripartite motif containing 31)
- PSAT1 (phosphoserine aminotransferase 1)
- LRRC1 (leucine rich repeat containing 1)
- RPL13A (ribosomal protein L13a)
- ZNF292 (zinc finger protein 292)
- ZNF638 (zinc finger protein 638)
- ANLN (anillin, actin binding protein)
- DIAPH3 (diaphanous related formin 3)
- PTBP3 (polypyrimidine tract binding protein 3)
- POU2F1 (POU class 2 homeobox 1)
- ELF3 (E74 like ETS transcription factor 3)
- PTPN12 (protein tyrosine phosphatase non-receptor type 12)
- RNF19A (ring finger protein 19A, RBR E3 ubiquitin protein ligase)
- DGKD (diacylglycerol kinase delta)
- TNRC6A (trinucleotide repeat containing adaptor 6A)
- FUT8 (fucosyltransferase 8)
- LIMA1 (LIM domain and actin binding 1)
- UST (uronyl 2-sulfotransferase)
- MLEC (malectin)
- REV3L (REV3 like, DNA directed polymerase zeta catalytic subunit)
- HMGB2 (high mobility group box 2)
- CUL3 (cullin 3)
- UGT1A6 (UDP glucuronosyltransferase family 1 member A6)
- SREK1 (splicing regulatory glutamic acid and lysine rich protein 1)
- TMTC2 (transmembrane O-mannosyltransferase targeting cadherins 2)
- CSTPP1 (centriolar satellite-associated tubulin polyglutamylase complex regulator 1)
- KIZ (kizuna centrosomal protein)
- SORL1 (sortilin related receptor 1)
- RSRC2 (arginine and serine rich coiled-coil 2)

Decreased expression (100):
- CD55 (CD55 molecule (Cromer blood group))
- TPT1 (tumor protein, translationally-controlled 1)
- LMO7 (LIM domain 7)
- KRT18 (keratin 18)
- HSP90AA1 (heat shock protein 90 alpha family class A member 1)
- HSPA5 (heat shock protein family A (Hsp70) member 5)
- PDE4D (phosphodiesterase 4D)
- IL1RAPL1 (interleukin 1 receptor accessory protein like 1)
- MYO1E (myosin IE)
- RPLP1 (ribosomal protein lateral stalk subunit P1)
- CEACAM5 (CEA cell adhesion molecule 5)
- GMDS (GDP-mannose 4,6-dehydratase)
- F3 (coagulation factor III, tissue factor)
- ANXA2 (annexin A2)
- HSP90B1 (heat shock protein 90 beta family member 1)
- LGR5 (leucine rich repeat containing G protein-coupled receptor 5)
- PARP14 (poly(ADP-ribose) polymerase family member 14)
- KLF5 (KLF transcription factor 5)
- DSG2 (desmoglein 2)
- ITGA2 (integrin subunit alpha 2)
- FRMD5 (FERM domain containing 5)
- PTPRB (protein tyrosine phosphatase receptor type B)
- THSD4 (thrombospondin type 1 domain containing 4)
- DSPP (dentin sialophosphoprotein)
- HNRNPA2B1 (heterogeneous nuclear ribonucleoprotein A2/B1)
- RPS24 (ribosomal protein S24)
- SERINC5 (serine incorporator 5)
- PALLD (palladin, cytoskeletal associated protein)
- RPL34 (ribosomal protein L34)
- SP100 (SP100 nuclear body protein)
- POTEF (POTE ankyrin domain family member F)
- ZSWIM6 (zinc finger SWIM-type containing 6)
- ACTG1 (actin gamma 1)
- NPSR1 (neuropeptide S receptor 1)
- RPL35A (ribosomal protein L35a)
- RNF213 (ring finger protein 213)
- CATSPERB (catsper channel auxiliary subunit beta)
- HLA-B (major histocompatibility complex, class I, B)
- CANX (calnexin)
- DNAJA1 (DnaJ heat shock protein family (Hsp40) member A1)
- STAT1 (signal transducer and activator of transcription 1)
- IFI6 (interferon alpha inducible protein 6)
- RPL37A (ribosomal protein L37a)
- FBXO11 (F-box protein 11)
- RPL31 (ribosomal protein L31)
- ZC3HAV1 (zinc finger CCCH-type containing, antiviral 1)
- CLIC5 (CLIC family member 5)
- CUX1 (cut like homeobox 1)
- PDIA3 (protein disulfide isomerase family A member 3)
- EGFR (epidermal growth factor receptor)
- LRRFIP1 (LRR binding FLII interacting protein 1)
- SVIL (supervillin)
- RPS6KA5 (ribosomal protein S6 kinase A5)
- SLCO1B3-SLCO1B7 (SLCO1B3-SLCO1B7 readthrough)
- INTS6 (integrator complex subunit 6)
- MPRIP (myosin phosphatase Rho interacting protein)
- PSD3 (pleckstrin and Sec7 domain containing 3)
- PIK3AP1 (phosphoinositide-3-kinase adaptor protein 1)
- CEACAM6 (CEA cell adhesion molecule 6)
- HPGD (15-hydroxyprostaglandin dehydrogenase)
- MCU (mitochondrial calcium uniporter)
- RPS6 (ribosomal protein S6)
- AGR2 (anterior gradient 2, protein disulphide isomerase family member)
- SLC38A2 (solute carrier family 38 member 2)
- KRT8 (keratin 8)
- TSPAN8 (tetraspanin 8)
- LDHA (lactate dehydrogenase A)
- MYO5B (myosin VB)
- SERPINB5 (serpin family B member 5)
- DENND1A (DENN domain containing 1A)
- MYH14 (myosin heavy chain 14)
- XAF1 (XIAP associated factor 1)
- RPL4 (ribosomal protein L4)
- HDLBP (high density lipoprotein binding protein)
- RPL38 (ribosomal protein L38)
- AOPEP (aminopeptidase O (putative))
- RPLP0 (ribosomal protein lateral stalk subunit P0)
- ZFP36L2 (ZFP36 like 2 zinc finger CCCH-type)
- PPP3CA (protein phosphatase 3 catalytic subunit alpha)
- PATJ (PATJ crumbs cell polarity complex component)
- LOC112694756 (uncharaterized LOC112694756)
- MX1 (MX dynamin like GTPase 1)
- ITPRID2 (ITPR interacting domain containing 2)
- HSPD1 (heat shock protein family D (Hsp60) member 1)
- DDX5 (DEAD-box helicase 5)
- SPON1 (spondin 1)
- LPP (LIM domain containing preferred translocation partner in lipoma)
- PKM (pyruvate kinase M1/2)
- CTNNA1 (catenin alpha 1)
- IFI27 (interferon alpha inducible protein 27)
- OGDH (oxoglutarate dehydrogenase)
- CALM1 (calmodulin 1)
- FOXO3 (forkhead box O3)
- AHNAK (AHNAK nucleoprotein)
- DCBLD2 (discoidin, CUB and LCCL domain containing 2)
- ALCAM (activated leukocyte cell adhesion molecule)
- RIGI (RNA sensor RIG-I)
- BRIP1 (BRCA1 interacting DNA helicase 1)
- RACK1 (receptor for activated C kinase 1)
- NAB1 (NGFI-A binding protein 1)

Gene list: Pentamidine (isethionate)_LoVo
Pentamidine (isethionate) perturbation in LoVo cell line (Tahoe Therapeutics)
